Gene set: PRF1
Species: Homo sapiens
Database: Harmonizome dataset LINCS L1000 CMAP CRISPR Knockout Consensus Signatures
Description: perforin 1 (pore forming protein). The protein encoded by this gene has structural and functional similarities to complement component 9 (C9). Like C9, this protein creates transmembrane tubules and is capable of lysing non-specifically a variety of target cells. This protein is one of the main cytolytic proteins of cytolytic granules, and it is known to be a key effector molecule for T-cell- and natural killer-cell-mediated cytolysis. Defects in this gene cause familial hemophagocytic lymphohistiocytosis type 2 (HPLH2), a rare and lethal autosomal recessive disorder of early childhood. Alternative splicing results in multiple transcript variants encoding the same protein. [provided by RefSeq, Jul 2008] (NCBI Entrez Gene Database, 5551)
Link: https://ncbi.nlm.nih.gov/gene/5551
Set type: gene perturbation
Association: gene-gene associations by differential expression of gene A following perturbation of gene B
Measurement: gene expression by L1000 assay

Increased expression (249):
RPS4Y1, FGFR3, DNAJA3, POLE2, RPA3, CA2, CRIP2, ANPEP, GNAI1, MAD2L1, ARG1, RPS5, METRN, SSBP2, CNN3, DCK, FST, CAPZA2, NRGN, STEAP1, NPM3, PPP1R3C, BAD, SERPINE2, PRKAR2B,
AMDHD2, SAR1B, UBE2E3, IGFBP1, TMSB15A, TSPAN4, ABCC4, CDCA4, ACTL6A, NMU, TMEM14B, S100A12, GNAO1, TPSAB1, CSRP3, FRZB, NIPSNAP2, GJA1, DCXR, FCER1A, DHCR24, VTCN1, RNASE1, S100A9, ITGB3BP,
TXNDC9, SDHAF3, INSIG1, JCHAIN, SELENOF, SEC23A, CHKB, MDFIC, CIAO3, TMEM126B, SIRT3, IDH2, NEK2, FZD6, ELOVL6, RBM3, PTGS2, DLGAP5, ATF1, COPS4, KYAT3, H1-10, VCAM1, MRPL49, PLK1,
FBXO3, PCK1, NDUFA5, PDCD10, POLE3, POLR2L, CCNE2, NUSAP1, DEFA4, ZBTB18, NXN, TECR, EFHC2, CCNB2, RAPSN, EXOSC4, TMEM106B, ITGAE, HADHA, COMMD8, APIP, MED28, ATP6V1D, DLEU1, LSM2,
HPSE, ABCD3, FGFR1, PSPH, SCAND1, CD48, MCM6, PGRMC2, ELOVL5, TM4SF4, LGR4, CDK1, POLB, RXRA, TEX30, OIP5, SKIC8, NT5E, LST1, IMPA2, SPINK5, SLBP, COL2A1, MRPL13, CP,
CETN2, LRRC40, PRG2, NDUFB6, DYNLT1, ALDH2, TMEM106C, SRC, GTF2A2, PLEKHF2, MAT2B, WTAP, TCEAL9, GLO1, NUDT11, HPGD, CXCL9, RER1, GGH, ECI2, FBXO5, SRP9, FCN1, MALL, FAM162A,
ZEB1, PID1, TMEM38B, GSTM3, FASN, CPVL, H1-0, ACADM, ORC4, HS2ST1, ADK, LSM6, NINJ2, NPY, IGFBP2, AKR1C3, CCNA2, CLEC10A, MCM2, SLC37A4, TMX1, PTGER3, ARMC1, LTF, ACAT2,
NDN, GPAA1, THOC6, SIVA1, HBD, PSRC1, RMI1, TSPAN6, CTSG, FXYD2, KIF20A, RACGAP1, VBP1, SC5D, KRT1, STRN3, CENPM, RASGRP1, HAT1, MPC2, ACSL4, KLK5, CRLF1, CHN2, PHTF2,
PPA2, SPC25, BIRC5, NMT2, PTTG1, CRYL1, HOXB2, CD59, RAD51AP1, RBX1, SLC35A3, COL6A2, ILF2, ERI2, PSMA6, CHST12, CDKN3, PSMA2, FKBP1B, CHMP6, C1orf174, CLC, SOX9, NSMF, CKS1B,
H2AC25, PRDX4, DHCR7, HBB, EAPP, LEPR, PPP2R3C, MYBL1, GNG10, SLC6A8, DSG1, RANBP1, TMED7, SPON1, CDT1, LBR, HDAC2, ABHD3, APOBEC3G, TMPO, LORICRIN, CKS2, NUP54, KAT2B

Decreased expression (250):
TFF1, IFI27, DHRS2, SPRED2, TNFAIP3, MAP7, NRCAM, HSPB8, GNAS, LGALS3BP, TENT5A, CHGB, DST, NEBL, HSPA1A, PLCB4, KLF6, XIC, GOLGA8H, AQP3, RAB11FIP1, TNFRSF10B, MX1, CXCL8, TNNC1,
TCIM, LIMCH1, PODXL, FBP1, ASS1, PAK1, CDKN1A, MVP, PLAUR, ZYX, SFRP4, MX2, RET, CES1, BMP7, HMOX1, KRT7, COG7, ZMAT3, LAMC2, OLFML2A, IFI44L, SPRR3, SPATA20, IRS2,
GALNT7, OAS2, UCP2, TACSTD2, EGR2, FNDC3B, ACKR3, SYT1, IFIT1, MKNK2, KYNU, GPRC5A, IKBKE, ATF3, KLF9, CNOT4, PABPC4, SIK1, ADAM10, TRIM22, RNASET2, KRT18, ABLIM1, MATN2, CX3CR1,
ISG15, PALLD, RABEP2, FOSB, RFTN1, BCL3, NPIPB3, CYP27B1, BHLHE41, ECM1, MEG3, L1CAM, FOSL2, SAMD4A, SEL1L3, SLC12A2, PTHLH, GBP2, PIEZO2, CUX1, OAS1, DNAJC12, STX16, LXN, TCN1,
CRYAB, GUSBP3, MMP7, OAS3, PFKP, LMCD1, C3, ISG20, CSAD, TRAF3IP2, HSPA6, SLC39A8, MXRA5, TMEM176B, TARBP1, PRSS23, MAST4, GPM6B, CALB1, P4HA2, RIGI, TGM2, FBLN5, SLC2A10, TTN,
TBX3, NEFH, EHD3, AUTS2, RRBP1, IGFBP6, TAOK3, SCG5, IFI6, GALNT6, LAMP3, LINC00623, RASSF2, TFF3, KLF4, RARRES1, CYB5R2, ARHGEF40, PBX3, ABHD4, HSP90AB1, MICAL1, IRF9, ITPKB, TSC22D2,
YBX3, TCTA, BSDC1, GOLGA8A, NEDD9, IFI16, EGFL6, ACTA1, THBS2, RETREG1, CTTN, IL32, HBEGF, PITRM1, SRPX2, MLPH, GNA14, ADGRE5, CSRP1, FAM107A, MMP19, DTNA, CYTH1, SCGB2A2, SLC67A1,
RBM34, BIK, IER5, TUBB2B, KRT13, SEMA3C, FGF1, TPCN1, S100A11, HSPB1, CALCA, KARS1, RRAGD, ZC3H12A, TNFSF13, PIP4K2C, GABARAPL1, OPHN1, GRIA2, SP110, KLHL41, TTC28, MPPED2, FOSL1, ARPC1B,
SLC2A5, STS, MGP, ZFAND5, FHL2, NES, PTN, QPRT, SHFL, RELB, ST14, GPR137B, REL, LPP, MLXIP, PEBP1, ZNF165, TNIP1, TUFT1, CHEK2, SGK1, RHOBTB3, HSPA8, ENGASE, CHD7,
PHIP, DNAJB2, PAPSS2, IFIT3, STC1, SCD5, PLEKHS1, PARP12, ALOX5AP, TRAF5, SLC29A3, CAPN3, HOMER1, JMJD1C, RIPK2, EDNRA, CEACAM5, DIAPH2, NFKBIA, NR4A2, CARD10, FLT3, MAST2, PCSK1, KLHL24
